Gene set: GSE198826,GSE198911 1 V 2 DEXAMETHASONE MOUSE
Species: Mus musculus
Database: Enrichr library RummaGEO DrugPerturbations 2025
Study: GSE198826, GSE198911
Set type: genes differentially expressed after treatment with a drug or compound
Resource: https://rummageo.com/

Up-regulated or higher (1459):
Fastkd1, Tmem106b, Gpx8, Arhgap12, Ap1s2, Slc38a6, Abca5, Gcsh, Isca2, Rc3h2, Scn3a, Gramd1a, Zfp704, Eprs1, Cd80, Terb1, Uso1, Me2, Slc22a5, Lrrc8b, Sv2b, Nectin2, Etv4, Plin2, Ttc39b,
Rnf128, Dusp6, Asah1, Acadm, Dnmt3a, Phf10, Abl2, Pcp4l1, Miga1, Nfkbiz, Dnaja4, Taf1, Nsf, Xpnpep1, Dusp8, Tpmt, Prpf4b, Bltp3b, Ankrd33b, Syt17, Fubp1, Gpr137, Micall1, Bdnf, Sspn,
Myzap, Socs5, Dusp22, Cog5, Zfp62, Entpd1, Tnnt2, Phc3, Armcx4, Ist1, Pfn4, Aif1l, Trmt2b, Lmod2, Slc9a7, C1galt1, Mtor, Enah, Gmps, Ndfip1, Gbe1, Atp6v1c1, Efr3a, Fat1, Tmem250,
Bcam, Catsper2, Ero1a, Kif3b, Mybpc1, Myh7, Clic4, Limd1, Chuk, Slc6a8, Itgae, Amer1, Lin7c, Lmna, Tsga10, Mtus2, Tpm3, Ttc7, Spsb4, Slc13a4, Gcnt2, Itga5, Rgs11, Gnal, Arvcf,
Gfod1, Map3k20, Rap2c, Lpcat3, Slc38a1, Gdi2, Fam81a, Tnnt1, Lrig2, Fhl2, Calu, Sack1e, St13, Tmem229b, Myoz2, Adck2, Lysmd3, Agrp, Ttc12, Ppp2ca, Plekho1, Suz12, Sln, Kif11, Hsdl2,
Pls3, Mtpap, Nsun4, Dgkd, Plekha8, Glg1, Bloc1s6, Myh13, Sh3rf1, Usp40, Dld, Mamdc2, Dr1, Jam3, Ap3m1, Slc16a2, Tomm34, Tbx4, Ppp4r3b, Fzd10, Tigd2, Ap5s1, Tmem135, Crb3, Ap4b1,
Ppp1r1a, Ticam1, Grip2, Hdac11, Fitm2, Acsl1, Mrgpre, Cyb5r1, Mylk3, Strc, Tlcd5, As3mt, Glrx, Cdv3, Mreg, Depdc1a, Uchl1, Ntn5, Pgm5, Zfp462, Rbsn, Frem2, Rab14, Acox1, Atxn1l,
Prkx, Got2, Acot11, Iws1, Slc1a4, Vps35, Spag9, Ift43, Entpd5, Shisa4, Masp1, Cep76, Tcta, Guf1, Esd, Mars2, Kif13a, Crppa, Psmd5, Cul4a, Slc71a2, Chrnb1, Ccdc136, Tceal8, Eif3l,
Tpr, Gramd2b, Arhgef2, Fgf6, Thpo, Aldh1b1, Tlr6, Thumpd3, Gipr, Bend5, Anxa4, Dazap2, Pafah2, Ttc39a, Ube2h, Frrs1, Coq8b, Ppara, Large1, Spart, Cd6, Oaz2, Btnl9, Dync1li1, Rcan1,
Rpl3, Igsf21, Trappc12, Ttc14, Itga7, Krt222, Zfp414, Edn3, Sbno1, Telo2, Vwa8, Kyat3, Tcp11l1, Tmem116, Homer2, Babam2, Raph1, Hadh, Nt5c2, Otud1, Ncor1, Jmjd7, Cdkl1, Tbx3, Arsg,
Colq, Phyh, Lca5, Slc4a3, N4bp2, Slc6a6, Smad2, Ssbp2, Acss2, Rab3gap1, Phldb1, Tdrd9, Ift70b, Arid5b, Ikbkg, Psat1, Lamp2, Tmem245, Enc1, Arl6ip5, Pdzd11, Nnt, Tmx3, Dhx32, Dipk2a,
Spats2l, Rnf208, Barx2, Twsg1, Hpdl, Kcnq4, Matr3, Aopep, Actr1b, Riok2, Aspn, Acat1, Lrrn4, Znrf2, Fgf5, Ldlrad3, P2rx5, Map1a, Zbtb37, Rwdd4a, Csrp3, Nuak1, Eid1, Baiap2l1, Stom,
Ankrd17, Atg10, Ncapd2, Aph1b, Usp53, Pld3, Rb1, Slco5a1, Nckap1, Pter, Fam240a, Tec, Gopc, Nin, C2cd5, ZNF7, Rdh12, Prmt9, Vps29, Nsmce2, Hspb6, Gpr137c, Ralgapa2, Appbp2, Cxxc4,
Sema3f, Flrt2, Acot12, Tmx4, Rhou, Ampd3, Wdfy4, Npnt, Arid5a, Dusp16, Nccrp1, Evc2, Cspg4, Ccdc93, Rnf38, Zfp697, Cidea, Uck2, Papolg, Maged1, Dsc2, Pomgnt1, Wdr26, Zdhhc23, Map1b,
Rhoc, Filip1l, Ext1, Etf1, Mroh7, Igsf1, Letm1, Ppp2r5c, Ddah1, Xrn2, Tsc22d4, Gtf2e2, Lrrn1, Idh2, Zw10, Plcb4, Pik3ca, Tmem144, Decr1, Lrrc39, Bag2, Mfn1, Arhgap44, Dcx, Anapc15,
Mpdz, Pten, Zdhhc1, Ccni, Sim2, Zfp329, Bdh1, Grpel2, Osgin2, Col23a1, Cpt1b, Spats2, Vopp1, Sltm, Cyfip2, Kif1b, Polq, Kctd1, Ppargc1b, St3gal5, Ciapin1, Adamts20, Arl4c, Pkn1, Atp1b4,
Selenoi, Blcap, Dpy19l1, Tm9sf2, Hebp1, Prox1, Pdzd8, Kif21a, Tmem8b, Mios, Hacl2, Arpp21, Pdhb, Eme2, Arhgdig, Zfp280c, Dok5, Agfg1, Canx, Ncs1, Nvl, Usp48, Itgav, Tfap2e, Uspl1,
Npat, Hivep3, Snx13, Aggf1, G3bp1, Trp53inp2, B4galt6, Coq3, Hnrnpr, Smim3, Tlr4, Zyg11b, Slc20a2, Golm2, Kcnn3, Mppe1, Capns1, Atad1, Scn3b, Gss, Zmat3, Tpm2, Lims1, Cnot1, Egr3,
Baz1b, Prkaca, Inpp4a, Hccs, Pex3, Lurap1l, Abat, Trpc1, Trib1, Garem1, Fbxl5, Snx24, Tal2, Cux2, Macf1, Lonrf3, Msl3, Tceal5, Hars1, Mycbp2, Mgat5b, Depdc7, Herc3, Rnd3, Chml,
Zfp518a, Adamtsl4, Malt1, Atxn10, Cyld, Wwp2, Piezo2, Mrm1, Trak2, Copg2, Hp1bp3, Kat2b, Hspa1a, Uqcrc2, Calcrl, Wfs1, Spring1, Pdk3, Cln6, Arfgap3, Myom3, Pex11a, Pbxip1, Hibch, Cobll1,
Dip2b, Cxadr, Myo9a, Lmo2, Pars2, Pja2, Samd4, Plp2, Parp4, Asap2, Lcat, Cfl2, Sgk3, Mapk4, Tectb, Adprhl1, Ppm1k, Vps4b, Pcnx4, Btbd1, Klhl34, Haus2, Catsperz, Ipo11, Mpp7,
Ankrd50, Pdxdc1, Dock7, Hdac9, Il17d, Usp13, Oplah, Tafa5, Tnpo1, Sptlc2, Sbk1, Postn, Odf2, Pdxk, Pla2g12a, Ripply1, Vps53, Dnaaf9, Atrnl1, Mb, Mapk12, Trub2, Arhgap5, Cacna2d2, Plpp1,
Spata33, Cda, Slc7a1, Cisd2, Pkp2, Dcun1d3, Slc43a2, Mob1b, Hspa2, Agps, Lzts1, Acss1, Wbp1, Tpp2, Gabbr1, Pfkfb2, Efr3b, Smc5, Slmap, Otulin, Ccny, Aox1, Hycc1, Bche, Tet2,
Tgm5, Lancl3, Galr3, Fbxo44, Atr, Meak7, Rwdd2b, Nol6, Nqo1, Dennd4a, Plekhh2, Med14, Ryr3, Akap7, Pitx2, Acaca, Vash2, Tnni1, Mlh1, Atp2a2, Cntrl, Ephx1, Inpp4b, Abcd3, Akap6,
Tmem117, Dnajc1, Lgals4, Pus7, Nelfcd, Ccdc159, Nsd2, Pon2, Zfp385b, Ndrg4, Epdr1, Wipi1, Lrrcc1, Tcf12, Socs6, Gstz1, Srgap3, Rars2, Plce1, Pus10, Pm20d1, Cdc73, Ckap5, Adgrl4, Btbd8,
Usp22, Pcbp4, Zp2, Synpo2l, Stx7, Lmcd1, Fam131c, Pmm2, Fxyd6, Nxpe3, Ppt1, Esr1, Ldhb, Apbb1, Plxna4, Slc39a12, Fras1, Hadha, Ttc9, Sbk3, Actr2, SERHL2, Zc3h12c, Fbxo38, Fastkd2,
Strn, Sdcbp, Fgfrl1, Ide, Gsto1, Ginm1, Fsd1l, Tctn3, Myl2, Utrn, Brwd1, Synpo, Zfp322a, Jmjd4, Cenpc1, Nav2, Cnga2, Mr1, Tmem252, Slc25a34, Suclg2, Ascc3, Lrtm1, Extl1, Usp33,
Setx, Ppa1, Galnt5, Des, Klhl13, Pmm1, Ptpn12, Lrrk2, Hprt1, Srpk2, Cep120, Mgrn1, Stat3, Pggt1b, Cdc37l1, Prxl2a, Lmln, Abhd5, Pax5, Ednra, Fam135a, Hadhb, Stmp1, Ppfia4, Fbxl2,
ZNF251, Pign, Chrna1, Cand2, Mpi, Kcng2, Plbd1, Ipo5, Mboat1, Srpk3, Cep70, Cfap36, Lbh, Mga, Septin10, Arl2bp, Nes, Gpalpp1, Paqr9, Sacs, Hdhd5, Fem1c, Cyb5r3, Ptpn14, Ivns1abp,
Rufy3, Fyco1, Ckap2, Polr1a, Popdc3, Asap1, Pdk1, Dnajc7, Sestd1, Herc4, Arhgap24, Sgpl1, Rhobtb1, Ska2, Tmem202, Fsaf1, Hic2, Arsb, Ech1, Inpp1, Pcm1, Csdc2, Cul7, Srgap1, Slc25a15, Ptprk,
Itgb1, Tm6sf1, Gga2, Pacrg, Mn1, Tmem53, Strn4, Rlim, Togaram2, Sos1, Ankrd29, F2r, Usp47, Hmgb3, Lancl2, Etfa, Npr3, Kif5b, Ehd4, Nfat5, Atp1a1, Ahcyl2, Tmem131l, Rasl10b, Nsd1,
Arhgef7, Abi2, Sim1, Pard3b, Eef1g, Patj, Fhad1, Atp13a3, Serinc5, Tlcd2, Stk4, Nae1, Bcl9, Sorbs1, Serpine1, Harbi1, Mettl15, Tspan3, Cd151, Wdr5b, Slc22a4, Armc10, Uprt, Pank1, Smchd1,
Ulk3, Golga3, Cacna1a, Armcx5, Mip, Ntaq1, Cmas, Cyrib, Gnao1, Mgll, Pgpep1, Map4k4, Emc2, Tbcel, Prkar1a, Pigk, Btn2a2, Hs1bp3, Chst3, Alg14, Pex13, Sdhaf2, Ugcg, Sergef, Opa1,
Acbd5, Actn2, Dync1h1, Scai, Zfp182, Coro6, Atp1b1, Grsf1, Ndufs1, Ptpn11, Nr0b2, Fam234b, Mtpn, Mrpl3, Panx1, Ramp3, Xpot, Cpt2, Etv6, Fndc5, Cdkl5, Myh10, Cdh13, Arpin, Tom1,
Nhlrc2, Nup188, Lrrc49, Armcx2, Bzw1, Lpl, Nrxn2, Oxct1, Ipo7, Map4, Adam17, Ark2n, Pde8a, Zbtb41, Bgn, Etaa1, Ano4, Apobec2, Ralgps1, Mapre1, Zfp346, Ash2l, Rab15, Wdr13, Cnnm2,
Zfand1, Fabp3, Nf1, Vwa7, Parn, Nudt7, Gnpat, Dync2h1, Cab39, Prkaa1, Igdcc4, P2ry2, Scamp1, Camta1, Krcc1, Atp2b1, Csnk1g3, Naprt, Zfp318, Ttc3, Spata21, Nbeal1, Ppfibp2, Fstl3, Ptar1,
Rftn1, Taok1, Dnajc5, Plekha1, Pkdrej, Dido1, Tmem150c, Ltn1, Kars1, Rbfox2, Evi5, Capn2, Slc35f5, Dennd5b, Pdcd6ip, Qpctl, Usp32, Lmbrd1, Coq7, Rassf8, Micu1, Emx2, Ccdc141, Mvp, Cdc40,
Traf3ip3, Usp34, Wdr1, Med1, Rrm2, Clk1, Acaa2, Golga1, Pacsin2, Asb1, Smtnl1, Fam240b, Mtx2, Pax7, Calhm5, Fnip1, Thsd4, Ivd, Ube2w, Iqsec2, Prep, Acox2, Sh2d2a, Zdhhc13, Micu2,
Gck, Lyrm7, Prmt1, Olfm4, Itga9, Manea, Aifm1, Gzf1, Tmc7, Eaf1, Aida, Baalc, Myo5b, Vezt, Smc6, B3galt2, Synpo2, Ptgr2, Atxn7, Rab29, Mapt, Lynx1, Rbm3, Syn2, Rab23,
Tmem19, Fam3c, Nopchap1, Lrrc27, Ccser2, Syt12, Usp11, Cdhr5, Leprot, Serpina12, Galt, Cryba4, Lrp4, Mthfd2, Ralb, Timcc, Mfsd6, Med16, Uckl1, Cdk2, Klhl6, Btg2, Crhr2, Slc6a16, Lcorl,
Mid2, Enkur, Lin54, Ankrd49, Mitf, Zfp385a, Rspo3, Cand1, Vps26c, Ncam1, Slc26a7, Tmed5, Galns, Casq2, Fads6, Ppp1r26, Mpp2, Habp4, Tpd52, Hspa9, Otud4, Fxyd7, Gpt, P2ry14, Elk1,
Padi4, Atosb, Rell1, Tnfrsf11b, Hif1a, Fchsd2, Ckmt2, Gdnf, Ube2ql1, Dhrs11, Acot6, Lrpprc, Dzip3, Scube2, Wnt5b, Acsf2, Nars2, Agpat2, Rrad, Cep89, Vamp2, Msantd3, Mtnap1, Hspa1l, Fbh1,
Dmxl1, Rad17, Rock2, Chid1, Tmem62, Prlr, Foxred1, Il18bp, Gdf5, Agtrap, Usp20, Ptdss1, Slc25a13, Unc13b, Accs, Mtfr1, Rasa1, Plaa, Cabcoco1, Hycc2, Sat2, Slc38a2, Cuzd1, Cnnm4, Prex1, Pde5a,
Muc15, Mtcl1, Ptcd3, Nkain3, E2f8, Kcnj14, Atf6, Apol6, Prelid2, Rnf13, Tead1, Sv2a, Gys1, Zc2hc1a, Rassf3, Dgat2, Slc16a6, Tank, Ppfibp1, Amot, Acer3, Armc2, Anp32e, Akain1, Mttp,
Tyw2, Cct8, Slc9a4, Tspan12, Zfr, Ablim1, Dmxl2, Gipc3, Acadvl, Brcc3, Dip2c, Slc25a46, Rpgr, Dct, Flnc, Gnb3, Slc25a23, Traf3, Npr2, Inca1, Mak, Alpk3, Cibar1, Fev, Slc39a9, Niban1,
Pik3r3, Ccdc110, Tspan4, Plxnb3, Azin1, Pibf1, Atp6v0e2, Ro60, Msn, Prdx5, Tulp4, Arhgef19, Smap2, G3bp2, Nherf4, Drc8, Kras, Slc31a1, Dstyk, Etfdh, Rec8, Slc35g2, Tmem132a, Gja3, Bag3,
SGO2, Tasor, Opn4, Rcan2, Zfr2, Rab21, Elp5, Ap1b1, Pdlim1, Bcl7a, Ctnnal1, Lman2l, Inpp5j, Il13ra2, Olfm1, Pmpcb, Septin2, Zfp473, Pdpk1, Cdkl3, Cdk17, Cdh22, Trappc3, Tppp3, Kremen1,
Hspb7, Chmp1b, Slc25a5, Xirp1, Anapc1, Atp9a, Degs1, Brwd3, Ccdc80, Cox19, Osbpl3, Poln, Fndc9, Ptp4a1, Rnf14, Pnma8b, Ppm1b, Slc12a4, Ldah, Eny2, Rad51d, Rab3ip, Esrrb, Abr, Nfe2l1,
Dusp18, Krt80, Aifm2, Dffa, Intu, P3h2, Hemk2, Washc5, Camk2b, Sds, Wnk1, Tab3, Osbpl8, Gprasp3, Cracd, Chrnd, Slc1a1, Dnajb4, Cnot6l, Ppp2r5a, Abhd18, Taf2, Dync1li2, Slc30a5, Acot9,
Myh8, Helb, Sh3rf2, Zfp385c, Trafd1, Atrn, Nkiras2, Bace2, Snap47, Ints4, Gnl3l, Arhgef12, Vgll2, Myh7b, Slc38a11, Cul4b, Snx4, Or5i1, Parp9, Gpc4, Coa5, Adamts6, Alox12, Katnal1, Nrbp2,
Slc22a3, Qsox1, Scn2a, Slc41a1, Kcnb1, Cpsf6, Slc38a3, Adgre5, Foxn2, Sccpdh, KIAA0825, Pcsk9, Pbx1, Zfyve16, Hnrnpk, Lpgat1, Bdkrb1, Armcx3, Igf2r, Orc2, Etv5, Shbg, Slc25a20, Pwwp2b, Adamtsl5,
Larp4b, Tanc2, Fam234a, Nlrc3, Zfp827, Synj1, Fzd6, Hcfc1r1, Adamts8, Sord, Hsbp1l1, Map3k5, Mpped2, Etfrf1, Atp8b4, Myl6b, Erbin, Hmgn2, Prrc1, Cnksr2, Tmeff1, Klhdc4, Map7, Ccdc8, Tax1bp3,
Dock8, Mindy2, Zfp770, Pde10a, Thsd1, Ppp1r9a, Plekhh1, Cbx2, Slc6a19, Aig1, Mettl9, Ccr2, Evc, Oga, Lurap1, Cap2, Tbx1, Grb10, Nrbp1, Perm1, Spink5, Carhsp1, Myl3, Col8a1, Zswim5,
Coq8a, Crem, Clip4, Tgfb2, Ncbp1, Nln, Mest, Togaram1, Reep6, Zscan18, Slc16a1, Slain2, Rnf115, Dynlt3, Ces5a, Eea1, Ephx2, Xirp2, Kat14, Mknk2, Nox4, Rab11fip5, Ptpn4, Cryab, Ift81,
Qki, Fgf1, Acadl, Ttc39c, Dhrs13, St6galnac4, Suco, Ankrd2, Tnpo3, Cyb561, Luzp1, Pitx3, Uba3, Mtm1, Zfc3h1, Ctdspl2, Prepl, Gprasp1, Esrrg, Foxn3, Ccdc9b, Stau2, Tia1, Rps6ka5, Myl10,
Klhl23, Erfe, Slc4a7, Sesn3, Myh3, Slc25a22, Slc66a2, Plin5, Usp9x, Mark1, Prrx1, Katnbl1, Blmh, Ankrd46, Rdh13, Abcg1, Nedd1, Adcy1, Nt5c3b, Hlcs, Ppip5k1, Rspry1, Hspa4l, Insr, Chmp4c,
Impa2, Sfmbt1, Slc38a10, Fgd3, Mavs, Smarca5, Asb7, Slc24a1, Kalrn, Mcu, Myh2, Tra2a, Rfc1, Mtmr11, Cd276, Saxo6, Ddb1, Cdc50b, Kcnmb1, Ptprm, Cfap97, Dtx3l, Cep295, Tcaim, Stk39,
Slk, Cilp, Nceh1, Mcur1, Pxylp1, Nfatc2, Alg6, Zfp638, Pxmp4, Pafah1b2, EIF2S3, Slc22a23, Nr3c2, Cx3cl1, Akap1, Gusb, Pcyox1, Ldaf1, Manba, Fzd9, Tnnc1, Dnm1l, Trim16, Erbb3, Usp28,
Cast, F2rl1, Fcho2, Ipmk, Hspa4, Acy3

Down-regulated or lower (1028):
Aass, Abcc8, Abhd10, Abhd14a, Abhd16a, Abhd17a, Abhd8, Abt1, Acaa1a, Acbd6, Acin1, Acot7, Actc1, Actn3, Actr3b, Acvr2b, Acyp1, Acyp2, Adamts5, Adh7, Adi1, Adm, Adprs, Ak1, Akr1a1,
Akr1b1, Akr7a5, Akt1s1, Aldoa, Aldob, Anapc11, Anapc13, Anapc16, Anapc5, Angptl6, Ankrd23, Ankrd24, Ankrd9, Antkmt, Apbb3, Apoc1, Apoe, Apoh, Apoo, Arglu1, Arhgap26, Arl3, Armc6, Arpc4, Arrb2,
Arrdc2, Asb11, Asb17, Asb4, Ascc1, Ascl2, Asphd2, Atf4, Atg101, Atl2, Atp1b2, Atp5f1d, Atp5f1e, Atp5me, Atp6v1f, Atp6v1g1, Aurkaip1, Aven, B3galnt2, B3gnt8, Bbln, Bcas1, Bcl2l12, Bco2, Bloc1s3,
Blvrb, Bod1, Bola1, BOLA2B, Borcs6, Bpgm, Brd2, Brme1, Bsg, Bst2, Bud23, C1qa, C1qtnf4, C2cd2, Ca9, Cacna1i, Cacna2d4, Cacnb4, Cacng8, Cadm1, Calm1, Calm3, Camk1, Camk2a, Camk2g,
Camk2n1, Camk2n2, Capn10, Capza2, Capzb, Ca3, Cbfb, Cbr1, Cbr3, Ccdc102a, Ccdc107, Ccdc124, Ccdc126, Ccdc134, Ccdc146, Ccdc22, Ccdc28b, Ccdc6, Ccdc71l, Ccdc73, Ccdc85b, Ccdc85c, Ccdc86, CCL21, Ccl24,
Ccl25, Ccl27a, Ccnk, Ccr3, Cd24a, Cd27, Cd55, Cdc34, Cdc42ep3, Cdh4, Cdin1, Cdk20, Cdk9, Cdkal1, Cdkn1c, Cdkn2c, Cdpf1, Cebpb, Cebpd, Celf2, Cenpo, Cenpx, Cept1, Cfap298, Cfp,
Cgrrf1, Chac1, Chadl, Chchd2, Chd7, Chrac1, Chrm3, Chst12, Cib2, Cimap1d, Ckm, Clec3b, Cma1, Cmbl, Cmss1, Cnbd2, Cnga1, Cnmd, Cntnap2, Coa6, Coa8, Cog8, Col6a6, Col9a1, Commd9,
Comtd1, Cops8, Cops9, Coq2, Cox11, Cox14, Cox16, Cox4i1, Cox5b, Cox6c, Cox7a1, Cpsf4, Crebbp, Cst6, Ctnnbip1, Ctsc, Ctu1, Ctxn3, Cuta, Cwc15, Cyba, Cyp19a1, Cyp26a1, Cyp27a1, Cystm1,
Dcaf15, Dctn6, Dctpp1, Ddit4l, Ddrgk1, Ddx28, Ddx49, Depp1, Deptor, Dgki, Dhdh, Dhrs7c, Dio3, Dlk1, Dnajc19, Dnajc9, Dnase1l1, Dnm3, Dnph1, Doc2b, Dohh, Dok2, Dpm3, Dpysl5, Drap1,
Dtnb, Dtwd2, Dusp2, Dusp23, Dusp28, Dusp29, Dxo, Edf1, Eed, Eef1d, Eepd1, Egfl8, Egln2, Eid2, Eif1b, Eif2b2, Eif3f, Eif3j1, Eif4e3, Eif4ebp1, Eif4ebp3, Eif4g3, Elob, Elof1, Elp3,
Emc4, Emid1, En2, Endog, Eno3, Enoph1, Enox2, Entrep3, Ephb1, Epop, Epor, Erh, Ethe1, Eva1b, Exosc4, Exosc5, Exosc7, Exph5, Eya4, F2rl3, Faap100, Fam131a, Fam162a, Fam174c, Fam53a,
Fam72a, Fam78a, Fam98c, Fancb, Fancl, Farsa, Fau, Fbxl15, Fbxl22, Fbxo32, Fcgrt, Fcrl2, Fcrlb, Fdx2, Fen1, Fgfbp1, Fhl3, Fibin, Fkbp8, Flrt1, Fmc1, Fn3k, Fnta, Foxo1, Fscn2,
FTL, Fxn, Fyb2, G0s2, Gadd45a, Gadd45b, Gadd45g, Galnt3, Gamt, Gapdh, Gata5, Gatd3a, Gcc2, Gdap1, Gdf1, Gdf11, Gemin2, Gemin7, Gfer, Gfra2, Ggt5, Gid4, Gins2, Glra3, Glul,
Cycs, Gmpr, Gna14, Gng5, Gnptg, Golga7b, Gon7, Gpaa1, Gpatch3, Gpcpd1, Gpd2, Gpn3, Gpt2, Gpx3, Gsn, Gtf2ird2, Gtf3a, Gypc, Gzmm, H2ac25, H2ax, H2az1, H3c13, H6pd, Hdgf,
Herpud1, Hikeshi, Hint1, Hint3, Hlx, Hnmt, Hnrnpa0, Hoxa10, Hoxa4, Hoxc9, Hoxd10, Hoxd8, Hoxd9, Hpgd, Hr, Hras, Hsd17b14, Hsd17b8, Hsf4, Htra1, Htra4, Ier2, IFI27L2, Ifitm10, Ifrd2,
Igf1, Imp3, Igfbp4, Igfbp6, Igflr1, Il12a, Il15, Il17re, Il6ra, Inafm1, Ing2, Ino80b, Irf2bp1, Isg15, Itgb3bp, Jade1, Jagn1, Jpt1, Jsrp1, Katnal2, Kazald1, Kcnab1, Kcnc3, Kcnc4, Kcnf1,
Kctd2, Kctd6, Kdm1a, Khk, Khsrp, Klf9, Klhl21, Klhl33, Mafa, Kmt5a, Kti12, Lamtor2, Lamtor4, Laptm4b, Large2, Lcmt1, Ldha, Lgi2, Lhb, Lpin1, Lrg1, Lrig1, Lrp2bp, Lrrc14b, Lrrc30,
Lrrc38, Lrrc58, Lrrd1, Lrtm2, Lrwd1, Lsm12, Lst1, Ly6g6d, Lypd2, Lysmd2, Mab21l1, Macir, Macrod2, Macroh2a1, Maf, Maf1, Mafg, Malsu1, Map1lc3a, Map2k2, Mapk8ip1, Marcks, Marcksl1, Mbd3, Mc1r,
Mdga1, Med29, Meis2, Mepce, Metrn, Mettl22, Mettl26, Mgme1, Micu3, Misp3, Mlf1, Mllt3, Mmd, Mme, Mmp9, Mospd1, Mpc2, Mpg, Mpnd, Mpst, Mrln, Mrpl12, Mrpl2, Mrpl21, Mrpl23,
Mrpl32, Mrpl34, Mrpl51, Mrpl52, Mrpl53, Mrpl54, Mrpl57, Mrps21, Mrps24, Mrps26, Mrps28, Mrps6, Ms4a18, Msrb1, Mss51, Mstn, Mtap, Mtarc2, Mthfs, Mtln, Mus81, Mustn1, Mvb12a, Mybpc2, Myh4,
Myl1, Mylk2, Mylk4, Mylpf, Myo1a, Myoc, Myoz1, Mypop, Mzt1, Naa16, Naa38, Nans, Napa, Ncbp2as2, Ndufa12, Ndufa13, Ndufa3, Ndufa6, Ndufa7, Ndufa8, Ndufaf5, Ndufaf6, Ndufaf8, Ndufb1, Ndufb11,
Ndufb4, Ndufb9, Ndufc1, Ndufs5, Ndufs6, Ndufs7, Ndufv3, Nedd4l, Neil1, Nek6, Neto2, Nfia, Nfxl1, Nmbr, Nmnat3, Nol12, Arc, Nol7, Npffr1, Npl, Npm2, Npm3, Nprl3, Nr2f1, Nr4a1,
Nr6a1, Nrep, Nrtn, Nsfl1c, Nsg1, Ntf5, Nudt19, Nudt3, Nudt9, Nxt1, Oat, Oaz1, Ociad2, Ocrl, Odc1, Ogfod3, Opn1mw, Or4k5, Orm1, Osbpl6, Oser1, Osgep, Osgin1, Ost4, Otog,
Ovol3, Oxsr1, P2rx6, Pabpc4, Pacsin3, Pam16, Paqr6, Park7, Parm1, pc, Pctp, Pdap1, Pdcd2l, Pdcd5, Pde4b, Pde7a, Pdgfa, Pdlim2, Pdlim7, Pdrg1, Pelo, Penk, Pepd, Perp, Pet100,
Pex6, Pfdn6, Pfkfb3, Pfkfb4, Pfkm, Pgam2, Pgcka1, Pgk1, Pgm1, Pgm2l1, Pgp, Pgr, Phex, Phka1, Phkb, Phkg1, Phldb3, Pias4, Pih1d1, Pik3ip1, Pithd1, Pitpna, Pkdcc, Pkig, Pkm,
Pak1, Pla2g7, Plac9, Plcd4, Plcl2, Pld5, Plekhb1, Plekhd1, Plekhj1, Plpp7, Pnck, Pnmt, Pnrc1, Podxl2, Poll, Rpa2, Polr2c, Polr2i, Pon1, Pop5, Ppan, Ppdpf, Ppie, Ppm1n, Ppp1r14a,
Ppp1r15a, Ppp1r35, Ppp1r3c, Ppp2r2d, Ppp3ca, Ppp3cb, Prcc, Prickle4, Prima1, Prkab2, Prkag3, Prkca, Prkrip1, Prr13, Prr33, Prrg2, Prxl2b, Psmc2, Psmc5, Ptges3, Ptms, Ptov1, Ptp4a2, Ptpmt1, Ptrh2,
Ptx3, Pvalb, Pygm, Pym1, Qprt, Rab2a, Rab5if, Rabac1, Raf1, Ralbp1, Ramp1, Rarres1, Rarres2, Rasd2, Rasgrp4, Rbfox1, Rbm42, Rbm48, Rbx1, Rdm1, Rell2, Rer1, Rex1bd, Rfc4, Rfesd,
Rfxap, Rhbdd3, Rhbdl1, Rhpn2, Rida, Riiad1, Rln3, Rmi2, Rnaseh2c, RNASET2, Rnf126, Rnf166, Rnmt, Romo1, Rora, Rp9, Rpf1, Rpia, Rpl10a, Rpl11, Rpl12, Rpl13, Rpl13a, Rpl14, Rpl15,
Rpl21, Rpl22l1, Rpl23, Rpl27a, Rpl28, Rpl29, Rpl31, Rpl32, Rpl35, Rpl36, Rpl36al, Rpl38, Rpl3l, Rpl41, Rpl5, Rpl7a, Rpl8, Rplp2, Rpp21, Rpp25l, Rpp40, Rps13, Rps15, Rps16, Rps19,
Rps19bp1, Rps2, Rps20, Rps21, Rps23, Rps25, Rps27a, Rps27l, Rps28, Rps29, Rrs1, Rsph9, Rsrc1, Rsrp1, Rtl4, Rtn2, Rxrg, Ryk, S100a5, S100a6, Sac3d1, Sack1d, Sack1g, Safb2, Sall4,
Sap30, Sap30l, Sar1b, Saraf, Sart1, Saysd1, Scand1, Scn1b, Scrn2, Sctr, Sdccag8, Sdhaf3, Sec24a, Sec61b, Sec61g, Selenow, SERF1B, Sf3b5, Sfrp2, Sfrp5, Sgk1, Sh2d7, Sh3bgr, Shmt1, Shox2,
Sir2l1, Six2, Slc12a2, Slc16a10, Slc16a3, Slc2a3, Slc30a2, Slc33a2, Slc37a4, Slc40a1, Slc43a1, Slc49a4, Slc4a9, Slc6a2, Slc7a2, Slc7a6os, Slirp, Smagp, Smarca1, Smarcd3, Smco1, Smco4, Smg9, Smim1, Smim10l1,
Smim26, Smim36, Smoc2, Smox, Smpdl3a, Sms, Smtnl2, Smyd2, Smyd3, Snapc2, Snrnp25, Snrnp35, Snrpb, Socs2, Sorbs2, Spata6l, Spcs2, Spns2, Spns3, Sqor, Sra1, Srp14, Srpra, Srsf9, St3gal6,
St7l, Stab2, Stat5b, Stbd1, Stim2, Stimate, Ston2, Strbp, Stub1, Sub1, Suclg1, Sugt1, Sumf2, Syngr1, Syngr2, Sys1, Syt3, Tab2, Tacr1, Taf10, Taf12, Taf13, Taf1a, Taf5, Tafa4,
Tbc1d10c, Tbc1d17, Tcea3, Me1, Tcf15, Tcof1, Tdrp, Tekt1, Tenm1, Polk, Tent5b, Tfap4, Tfcp2l1, Tfeb, Thap3, Thap4, Thap7, Them6, Tigar, Timm10b, Timm13, Timm8b, Tirap, Tk1, Tlcd3b,
Tle4, Tle6, Tm7sf2, Tma7, Tmbim6, Tmcc1, Tmeff2, Tmem100, Tmem101, Tmem109, Tmem132b, Tmem140, Tmem147, Tmem160, Tmem232, Tmem233, Tmem238, Tmem26, Tmem266, Tmod4, Tmpo, Tmsb10, Tmub1, Tnfrsf4, Tnfsf13b,
Tnnc2, Tnni2, Tnnt3, Tob1, Tob2, Tom1l2, Tomm6, Tomm7, Tpbgl, Tpgs1, Tpi1, Tpm1, Tprg1l, Traf3ip2, Triap1, Trim24, Trim54, Trim63, Triobp, Trir, Trmo, Trmt112, Trpc5, Tsc22d3, Tspan8,
Tsr3, Tst, Ttll7, Tusc1, Tusc2, Txnl4b, Tzmp1, U2af1, Ubald1, Ubald2, Ube2b, Ube2c, Ube2d1, Ube2j2, Ube2r2, Ube2s, Ube3d, Ubl5, Ubl7, Ubqln2, Ubxn6, Uhmk1, Unc5a, Upf3a, Upp2,
Uqcc2, Uqcc6, Uqcr10, Uqcr11, Usf1, Ush1c, Usp50, Vapa, Vcpkmt, Vdac2, Vdac3, Vma12, Vps37a, Vps37d, Vps72, Vwa1, Wdr70, Wdr83os, Wnt4, Xab2, Xrcc2, Xtbd1, Yaf2, Ybx3, Yjefn3,
Yju2, Ypel3, Ythdf1, Zc3h11a, Zc3h8, Zcchc24, Zcrb1, Zfand2b, Zfand3, Zfand5, Zfhx3, Zfp1, Zfp112, Zfp467, Zfp574, Zfp637, Zfp668, Zfpl1, Zfyve21, Zkscan14, ZNF444, Znhit1, Znhit2, Znhit3, Znrd2,
Zranb1, Zscan12, Zswim7
